Organism: Mus musculus
Source: Enrichr library HDSigDB Mouse 2021
Set type: gene signatures collected for Huntington's disease research
Resource: https://www.hdinhd.org/

Genes (912):
Aig1 Smim3 Slit3 Fndc3b Cyth3 Srgap1 Atp8b1 Bcat2 Myo1b Rftn1 Ssbp3 Prkcb Tank Timp3 Dym Ankrd17 Pkp2 Papolb Rgs5 Sh2b3 Abca5 Pip4k2a Herc4 Scg2 Pcm1
Pde2a Wsb1 Pde1c Man1c1 Mpped2 Fkbp4 Eml4 Zic1 Plxdc2 Galnt15 Elmo1 C2cd2 Edil3 Arfgef1 Rad23b Cdc42bpa Cdk18 Srpk2 Nfkbia Rps6 Gab1 Tspan18 Arhgap29 Ebf1 Senp6
Usp47 Srsf10 Ehbp1 Rbms1 Sparc Ebf3 Plcg2 Rbms3 Rpl24 Adm Trps1 Bicd1 Pgap1 Map4 Fhl2 Aspn Angptl4 Ppp2r2b Smoc2 Apbb2 Zranb1 Adcy3 Scfd2 Dyrk1a Slc12a7
Rcsd1 Rps7 Xpo6 Myh11 Slc1a2 Gucy1a2 Dnm3 Slc20a2 Adgrf5 Ngf Klhl5 Fn1 Lpp Dph6 Col4a3 Gabpb2 Selenom Bex3 Plp1 Srpx2 Arih1 Smim19 Rsrp1 Slc6a13 Aebp1
Gcc2 Ppp1r10 Stxbp4 Hint1 Hif3a Ptprk Rnf111 Arhgap6 Rilpl1 Kank1 Tns2 Dach1 Hibch Zbtb16 Nt5c2 Foxp1 Cald1 Actb Tbc1d8 Aff1 Uap1 Cradd Rasal2 Usp12 Glul
Usp54 Itgbl1 Ric1 Aatk Dlc1 Thada Ripk1 Pxk Daam2 Man2a1 Arrb1 Ahnak Atp10d Cdk19 Pds5b Abhd3 Sema4d Hspa1a Ttll7 Wnk1 Dhrs3 Papola Col19a1 Tefm Tiam2
Fgd4 mt-Nd2 Jmjd1c Ncbp3 Apoo Cybrd1 Abi2 Capzb Usp32 Ndrg2 Ltbp2 Arhgap42 Ifi44l Cd46 Cct4 Pard3 Mpdz Kansl1 Elf2 Ece1 Eya1 Eif4a2 Dok6 Myo9b Klf15
Zmiz1 Pbp2 Nbl1 Hivep2 Lamc3 Fndc3a Epc1 Cacna1c Srp14 Foxn3 Acyp2 Btg2 Tbl1x Ncam2 Itm2b Grm3 Bicc1 Lzts1 Phf10 Msn Bace2 Ifitm2 Scfd1 Utrn Apold1
Slc1a3 Naa16 Sqstm1 Rnf217 Slc26a3 Rangap1 Inf2 Snrnp70 Kif13a Prkn Hspa4l Slc6a12 Axl Sdk1 Ube2r2 Rpl15 mt-Nd4l Erbb4 Usp53 Sem1 Ggt5 Hspa5 Plxdc1 Cdh11 Esf1
Blcap Ccdc3 Ube2h Rxra Erich1 Serpinh1 Hipk2 Eif1 Epsti1 Dip2c Cecr2 Lama2 Rgs6 Gpc6 Rora Cyb5r3 Fchsd2 Phldb2 Gulp1 Col7a1 Cemip Mcc Bckdhb Cog5 Auts2
Cox7c Ctsl Calcoco2 Phf21a Col5a3 Mterf4 Gadd45b Clk1 Pdgfc Anks1b Snx9 Pip5k1b Sat1 Mcph1 Lima1 Rnf24 Pcnx4 Tac1 Rbmxl1 Hdac8 Macf1 Mrps6 Sclt1 Uck2 Prkag2
Col4a4 Snx25 Pdk1 Lrp4 Map4k3 Nedd9 Rfx3 Epas1 Slmap Ablim1 Setbp1 Unc5c Rps27a Sik2 Tmem204 Fam13a Adcy5 Dlg1 Nlgn1 Arpc3 Rps9 Fus Dhrsx Rbmx Spsb1
Zfhx3 Zfp36l1 Abca6 Tesk2 Rev3l Papss2 Cask Cirbp Colec12 Ncoa2 Amotl1 Slc2a12 Map4k4 Spag9 Gpc5 Baiap2l2 Fam174b Mark3 Zcchc24 Snrk Mavs Kcnip4 Sestd1 Rhobtb3 Plagl1
Kcnb1 App Cobll1 Arhgap32 Ptges3 Dnajb1 Foxp2 Filip1l Rnf152 Tmtc1 Abca1 Cd9 Cnnm2 Pamr1 Sik3 Yy1 Pmepa1 Npas3 Col5a2 Nfil3 Zeb1 Dnm1l Ino80d Bmpr2 Ube2d3
Irf2bp2 Tcf12 Ahi1 Tent4b mt-Co3 Efna5 Phkb Cblb Ccdc66 Igfbp7 Rnh1 Ust Ptprd Mbnl1 Fmnl2 Cdc14b Scin Astn2 Flrt2 Shisa6 Slc12a2 Dixdc1 Rpl14 Grm8 Cggbp1
Rps4x Msi2 Klf9 Ntm Slc22a23 Nfatc3 Mdm4 Gclc mt-Nd4 Crem Slc44a1 Ssh1 Pde8b Peli2 Slc19a1 mt-Nd3 Disc1 Itm2c Cebpd Ptprs Slc16a6 Ddx24 Pcp4 Rprd2 Sgms1
Etv6 mt-Nd5 Dgkb Dpp10 Rasgef1b Adgrd1 Vmp1 Junb Ranbp17 Btbd9 Flot2 St3gal5 Notch3 B2m Ctbp2 P2ry14 Lrpprc Pdzrn3 Dock10 Kdm4c Kmt5b Ttn Ghr Prelp Tbl1xr1
Ldlrad3 Aldh1l1 Tmsb10 Tshz1 Zbtb20 Crim1 Grk5 Pid1 Prickle2 Rab11a Banp Mob4 Hnrnpdl Atrnl1 Mlxip Kcnma1 Fbxl7 Ascc1 Habp4 Mon2 Nfic Phf20 Pcdh9 Picalm Xpo1
Erap1 Foxo3 Igf1r Tmod1 Serping1 Fbln1 Lin7a Rcan2 Castor2 Klhl23 Cped1 Penk Xrcc5 Rpl10-ps3 Lhfpl2 Csmd1 Trpc3 Thrb Arglu1 Pde8a Rab1a Gfap Cdkal1 Ddx5 Ntrk3
Ubr5 Anxa4 Fstl1 Lpl Abcc9 mt-Atp6 Kdm2a Srsf7 Akap7 Akap13 Pde1a Phldb1 Pitpnc1 Tenm3 Dnajb6 Tmem135 Aldh1a2 Stard13 Pld1 Mbp Tgfbr3 Atp1a2 Zhx2 Vopp1 Nsd3
Cd63 Peak1 Gpatch2 Mfge8 Mib1 Fth1 Sfpq Tnrc6b Yap1 Sgip1 Nhsl2 Ier2 Fam20a Ankrd12 Camk1d Clip2 Irs1 Abhd5 Pcbp3 Slc27a6 Arnt2 Clasp1 Stip1 Kcnq3 Arhgef17
Sash1 Trip12 Fnbp4 Crebbp Asap1 Ptchd4 Cxcl12 Nhsl1 Sntb1 Prrc2c mt-Cytb Zswim6 mt-Nd1 Arhgef40 Arhgap35 Rpl29 Glg1 Mgll Prex2 Serinc1 F3 Zswim5 Hsph1 Il1rapl1 Hspb1
Dynll1 Dtna Frmd3 Fars2 Mosmo Ldb2 Atoh8 Smarca2 Zer1 Arhgap5 Lamb1 Nfib Ppara Nr2f2 Rasa1 Nfia Jarid2 Pde4b Dip2b Crebrf Adam22 Osbpl1a Ttc14 Col4a2 Tpt1
Wbp1l Wipf1 Col4a1 Bcl6 Rpl5 Fkbp10 Radil Nptn Cep126 Anapc16 Chordc1 Rap1a Fosl2 Atp2b1 Col18a1 Nox4 Svil Atp11a Kmt2c Ifitm1 mt-Co2 Trmt10b Per3 Pfkfb3 Mxi1
Xaf1 Cntnap3 Rgs7bp Pdcd7 Ndrg1 Bcor Fgf1 Akt3 Runx2 Bnip3l Acadl Sipa1l3 Eif2s2 Mdga2 Pkp4 Tmem168 Klrd1 Tesc Sh3rf1 Jak1 Ror2 Scmh1 Erbin St3gal1 Nlk
Ilk Pawr P4ha1 Snx3 Csmd2 Dhx29 Reep5 Pnisr Fam222b Eps8 Baz2b Col6a2 Sparcl1 Dnm2 Wnt5b Fry Ktn1 Ctnna3 mt-Atp8 Dpysl2 Adamts17 Inpp4b Timp1 Dhfr Zcchc7
Fbxo42 Sgpl1 Pacs1 Nktr Bcr Magi2 Ddx21 Sun2 St13 Clu Stk3 Negr1 Tead1 Abca9 St6gal1 Mafk Ptpn1 Decr1 Naaladl2 Stat5b Arpp19 Hspa4 Ntrk2 St7 Hnrnpc
Smc6 Pde5a Adamts1 Cntn4 Pten Rnf220 Abca2 Grk3 Itgb1 Chst15 Hsp90aa1 St6galnac3 Igfbp2 Plekha5 Rbfox1 Kansl1l Pias1 Dmd Cenpp Pdgfrb Dpyd Ash1l Tsc22d3 Atp1b3 Tmtc2
Prmt2 Slc6a1 Fxr1 Klhl24 Serf2 Prkca Actg1 Egr1 Lrp1b Adk Gpx3 Ano3 Nkd1 Kazn Nsf Ptpdc1 Nbeal1 Tab2 Adcy1 Hspa1b Cfhr4 Pag1 Ddx18 Ptn Tnxb
Rps6ka2 Togaram2 Ppib Bach1 Prune2 Arhgap24 Lrpap1 Cntn5 Arsg Pds5a Nav2 Ssbp2 Micu3 U2surp Itpr2 Itgb5 Zbtb7c Adgrl3 Gsn Fto Wwtr1 Hmbox1 Elovl5 Paxbp1 Thbs2
Spry1 Pnn Mkln1 Tub Lingo1 Pum3 Akap12 Mt3 Ctdspl Med12l Prrx1 Ascc3 Sumf1 Insr Epb41l2 Npepps Nova1 Rbm6 Prpf4b Pdzrn4 Wwox Srsf5 Ccnd3 Carmil1 Spon1
Vav3 Irs2 Armh3 Arpp21 Gprc5b Sh3pxd2a Sorbs1 Ltbp1 Tanc1 Jade1 Uhrf2 Adam9 Spp1 Rerg Pde3a Adcy9 Cpq Gnas Nuak1 Tns3 Umad1 Ptprf Syt1 Ddah1 Rpl30
Lama4 Nr4a1 Slc38a11 Secisbp2 Phc2 Pknox2 Lpar1 Cpe Son Bicral Gria4 Sgcd Rnd3 Macrod2 Phlda1 Myl12b Rin2 S100a11 Ppm1l Cdh6 Tpm1 Pcca Raph1 Cux1 Ryk
Eef1a1 Svep1 Dnajb2 Pex5l Hnrnpa2b1 Spag16 Magi1 R3hdm2 Pdzd2 Itih5 Taf1d Bbx mt-Co1 Arhgap26 Jam3 Fam20c Calm1 Fez2 Pde7b Bmpr1a Unk Frmd6 Slc30a10 Dlg2 Snap25
Mis18bp1 Pilrb2 Hspa12a Ssh2 Stat3 Frmd5 Bcas3 Litaf Eln Plce1 Bag3 Acap3 Map7 Leng8 Evc2 Slc7a2 Zranb2 Cpm Nfix Klf12 Rbm20 Ugp2 Frmd4b Slc39a11 Ube2b
Itga1 Isyna1 Mcl1 Ell2 Ksr1 Camkmt Cyp1b1 Cdc42ep4 Smyd3 Ankrd44 Mbnl2 Dnmt3a Brd4 Sfmbt2 Rpl10a Tnrc18 Itga10 Yme1l1 Cc2d2a Sbf2 Hspd1 Tmsb4x Atm Dcn St18
Parp14 Mef2c Ctnna1 Flna Dkk3 Mical3 Sema3c Fkbp5 Plpp1 Nck2 Ppm1h Selenos

Gene list: Genes Changed In Mural Cells Of HD Patients Vs Control PMID32681824
Study: PMID:32681824
